Organism: Homo sapiens
Source: Enrichr library LINCS L1000 Chem Pert Consensus Sigs
Set type: genes differentially expressed after treatment with a drug or compound
Resource: https://maayanlab.cloud/sigcom-lincs/#/Download

Up-regulated or higher (247):
GNA11, NR2F1, SLCO4A1, ELF4, EFHD1, JCHAIN, PSMD10, ANPEP, MTA1, MPPED2, UFL1, LDHB, DPYD, MMD, AKR1C3, ATF5, MMP2, MELK, KIF4A, SUPV3L1, PAFAH1B1, TCFL5, VCAM1, FGFR3, ANXA4,
CDC25B, COL5A1, VTCN1, RNASE1, COL1A2, VBP1, TGDS, NMU, PRKCA, GOLGA8A, STK26, ABCC4, GNAS, FAM3C, DEPTOR, GABRE, PLAAT3, LRRC17, MTMR1, CST6, CXCL11, GZMB, FASTKD3, TENT4A, STK39,
PPBP, EIF4G3, DNM1L, KLRK1, OBSL1, DAPK1, ZNF589, BET1, MN1, GALNT10, STC2, TNS3, ARHGEF12, TPSB2, HSPA8, SRC, GNAI1, DAAM2, CD69, RHOA, PCOLCE, SUN1, IGFBP1, LEPR, MTRR,
LRRC15, ITGAV, OLFML2B, SMC4, TRIO, AMIGO2, E2F2, LGR5, CLDND1, ENC1, NOTCH1, GSTM3, PMM2, GNLY, HMMR, MAP7, CAPZA2, ZBTB5, BCAT2, EFNB2, NSD2, SAMSN1, SATB1, APOBEC3G, MSN,
ARG2, MARCKS, FNBP1, RGL1, GNG11, PDGFRB, PRDX4, NRP1, MET, CNN3, GLO1, WWC3, APOBEC3B, IFT25, NPRL2, COL14A1, LUM, SC5D, LMNB2, CBS, MKNK1, TCF4, ACACA, SLC37A4, MBP,
SLC2A6, WT1, TPM1, AGAP1, HMGB2, COBLL1, NF1, SOX11, PCDH9, SNX7, ACSM3, PJA1, GZMA, UBR7, ZNF22, COL6A1, HOPX, PDGFD, HPGD, CPB1, AGRN, CTSZ, PCGF3, TOX3, UGT8,
PARP2, PPP2R5E, IMPA2, MAN2A1, TACC3, MCTS1, TGFB1, IRAK1, DCTD, CA12, GLS, WNT5A, CALML3, PRSS1, ACSL5, STAP1, KLK6, DLGAP5, SERPINB2, MTREX, APBB2, SOCS1, NPTX2, REG3A, ELN,
GLUD1, TEX30, NID2, LMNA, FLG, PCSK6, IPO5, DLC1, CPA3, GNA15, NUSAP1, DMAC2L, PDGFC, LY6E, KRT14, LAPTM4B, REG1B, UBQLN2, COA3, NXT2, PLIN1, CALM3, FCER1A, GRK5, ENG,
RUNX3, CCDC92, S100A8, TPSAB1, PLCXD1, ZNF395, SMAD7, EREG, CSF2RB, KIF20A, RGS2, GLB1L2, WDR91, HSPA6, SEMA3C, OGT, CDC42BPB, TSPYL4, CENPE, CELA3A, SLC35E2B, VWA1, PLXND1, CLCA2, AUTS2,
CPA1, CD52, MINK1, CCNA2, USPL1, KRAS, EML3, CLEC2B, PRUNE1, HNRNPH2, CHEK1, CLC, GCG, PRPF3, BICC1, THY1, DEPP1, TFPI2, SCML1, NMT1, DPP4, DKC1

Down-regulated or lower (244):
A2M, ABCF3, ABLIM1, ACP1, ACTA2, ADA2, ADAM17, ADIRF, AKIRIN1, ALDH1A2, ALDH3B1, ALDOA, ANO10, ANXA2, ANXA3, ANXA5, AOX1, APOD, ARG1, ARHGEF10, ARMCX1, ASAP1, ASCL1, ASXL2, ATP2B1,
BAG1, BANK1, BCL11A, BCL2A1, BTG2, CALML4, CARMIL1, CAST, CCN1, CCN2, CD44, CD55, CD81, CD83, CDK14, CDK2AP2, CDKN1A, CEACAM1, CEACAM5, CES3, CFB, CH25H, CHD1, CHGB, CLU,
COBL, COG7, COX5A, CPS1, CRABP1, CSTA, CTSD, CXADR, CXCL1, CXCL6, CXCL8, CYBA, CYP4B1, DDIT4, DDX10, DKK1, DOK5, DYRK3, ECHS1, EDN3, EIF4EBP1, EIF4G1, EIF5A, ENTPD1, EPHA3,
EPPK1, ERP29, FABP5, FAM222B, FBLN5, FBP1, FGFR1, FKBP1B, FXYD3, GCH1, GMDS, GNS, GPM6B, GPRC5A, GREM1, GSTA4, GSTP1, HAL, HBEGF, HECA, HELLS, HERPUD1, HMGA1, HMOX1, HPCAL1,
HSPB8, HTATIP2, IDH1, IER3IP1, IFI27, INHBA, IRF6, IRS2, ISCU, ISG20, KDM5A, KLHL24, KRT7, LMCD1, LMO4, LTF, LXN, LY75, MAB21L2, MAN2B1, MAP2K3, MAP4K4, MAPKAPK2, MGP, MLPH,
MRPL23, MRPS16, MSLN, MSMB, MSRB2, MT1E, MT1F, MT1G, MT1H, MT1HL1, MT1M, MT1X, MT2A, NANS, NEBL, NEFH, NFIB, NIPSNAP1, NPIPB3, NQO2, NR2F2, NR4A3, NRCAM, NT5C2, NT5DC2,
OPHN1, OXA1L, P2RX5, PAK1, PAPSS2, PBX1, PCSK1N, PDE4B, PDGFA, PDIA3, PELI1, PHLDA2, PIPOX, PITPNC1, PLA2G2A, PLIN2, PNO1, PPM1A, PRDX2, PRKCD, PROM1, PSAP, PSME2, PTEN, PTGDS,
PTPRN2, RAB11FIP1, RARRES1, RARRES2, RBBP5, RBKS, REL, RGS10, RND3, ROBO1, RRAGD, S100A11, S100P, SAT1, SCGB1A1, SCNN1A, SEL1L3, SELENBP1, SELL, SERPINA5, SERPINB9, SERPINE1, SEZ6L2, SFRP1, SH3YL1,
SLC15A2, SLC17A5, SLC22A4, SLC25A37, SLC2A10, SLC44A4, SMURF2, SOBP, SORD, SPARCL1, SPOCK1, SPR, SPRED2, SQSTM1, SSR3, STIMATE, STOM, SULT1A1, SYT1, TACC2, TACSTD2, TAF10, TBC1D8, TCF7, TCIM,
TESC, TEX10, TFF1, TFF3, TIGAR, TLR4, TLR5, TMT1A, TOB1, TRIM16, TRIM2, TSPAN1, TUBB2A, UGCG, VTN, WDR43, WEE1, ZMAT3, ZNF652

Gene list: MW-SHH-61
